# Raltitrexed_SW 900

Organism: Homo sapiens
Source: Harmonizome dataset Tahoe Therapeutics Tahoe 100M Perturbation Atlas
Set type: drug perturbation
Association: gene-drug perturbation associations by differential expression of gene following drug perturbation
Measurement: gene expression by RNA-seq

Raltitrexed perturbation in SW 900 cell line (Tahoe Therapeutics)

Increased expression (100):
- NAMPT (nicotinamide phosphoribosyltransferase)
- CRIM1 (cysteine rich transmembrane BMP regulator 1)
- AKAP12 (A-kinase anchoring protein 12)
- ANKRD28 (ankyrin repeat domain 28)
- FAM13A (family with sequence similarity 13 member A)
- NFATC2 (nuclear factor of activated T cells 2)
- EZR (ezrin)
- RFX2 (regulatory factor X2)
- ATP2B1 (ATPase plasma membrane Ca2+ transporting 1)
- TRIO (trio Rho guanine nucleotide exchange factor)
- SFTPA2 (surfactant protein A2)
- HLA-B (major histocompatibility complex, class I, B)
- MAPKAPK2 (MAPK activated protein kinase 2)
- FOS (Fos proto-oncogene, AP-1 transcription factor subunit)
- EIF1 (eukaryotic translation initiation factor 1)
- STC2 (stanniocalcin 2)
- EMP1 (epithelial membrane protein 1)
- ATF3 (activating transcription factor 3)
- CD55 (CD55 molecule (Cromer blood group))
- P4HA1 (prolyl 4-hydroxylase subunit alpha 1)
- AGPAT4 (1-acylglycerol-3-phosphate O-acyltransferase 4)
- SVIL (supervillin)
- LOC112694756 (uncharaterized LOC112694756)
- RND3 (Rho family GTPase 3)
- FOSB (FosB proto-oncogene, AP-1 transcription factor subunit)
- GFPT1 (glutamine--fructose-6-phosphate transaminase 1)
- PELI1 (pellino E3 ubiquitin protein ligase 1)
- AOPEP (aminopeptidase O (putative))
- MLF1 (myeloid leukemia factor 1)
- RB1CC1 (RB1 inducible coiled-coil 1)
- KCNK1 (potassium two pore domain channel subfamily K member 1)
- SIK3 (SIK family kinase 3)
- LMNA (lamin A/C)
- SGMS2 (sphingomyelin synthase 2)
- BNIP3 (BCL2 interacting protein 3)
- BZW1 (basic leucine zipper and W2 domains 1)
- SIRT1 (sirtuin 1)
- HSPA8 (heat shock protein family A (Hsp70) member 8)
- SQSTM1 (sequestosome 1)
- SRRM2 (serine/arginine repetitive matrix 2)
- DUSP6 (dual specificity phosphatase 6)
- ERRFI1 (ERBB receptor feedback inhibitor 1)
- PDE4D (phosphodiesterase 4D)
- ESYT2 (extended synaptotagmin 2)
- FAT1 (FAT atypical cadherin 1)
- TMED9 (transmembrane p24 trafficking protein 9)
- MAP3K5 (mitogen-activated protein kinase kinase kinase 5)
- TCIM (transcriptional and immune response regulator)
- HIPK2 (homeodomain interacting protein kinase 2)
- PPP1R15A (protein phosphatase 1 regulatory subunit 15A)
- TPM3 (tropomyosin 3)
- CRY1 (cryptochrome circadian regulator 1)
- NFKBIZ (NFKB inhibitor zeta)
- SUCO (SUN domain containing ossification factor)
- APLP2 (amyloid beta precursor like protein 2)
- LIFR (LIF receptor subunit alpha)
- RRP12 (ribosomal RNA processing 12 homolog)
- PER2 (period circadian regulator 2)
- PLOD2 (procollagen-lysine,2-oxoglutarate 5-dioxygenase 2)
- SUPT5H (SPT5 homolog, DSIF elongation factor subunit)
- FAM107B (family with sequence similarity 107 member B)
- ST3GAL1 (ST3 beta-galactoside alpha-2,3-sialyltransferase 1)
- NFE2L1 (NFE2 like bZIP transcription factor 1)
- HLA-A (major histocompatibility complex, class I, A)
- SLC6A6 (solute carrier family 6 member 6)
- MBNL1 (muscleblind like splicing regulator 1)
- PRRC2C (proline rich coiled-coil 2C)
- CTBP2 (C-terminal binding protein 2)
- PLEC (plectin)
- HNRNPU (heterogeneous nuclear ribonucleoprotein U)
- CAMK1D (calcium/calmodulin dependent protein kinase ID)
- DSTN (destrin, actin depolymerizing factor)
- UBR4 (ubiquitin protein ligase E3 component n-recognin 4)
- NEBL (nebulette)
- HIPK1 (homeodomain interacting protein kinase 1)
- B2M (beta-2-microglobulin)
- ZSWIM6 (zinc finger SWIM-type containing 6)
- TTC3 (tetratricopeptide repeat domain 3)
- HIVEP2 (HIVEP zinc finger 2)
- DYRK3 (dual specificity tyrosine phosphorylation regulated kinase 3)
- ARFGEF3 (ARFGEF family member 3)
- AFF1 (ALF transcription elongation factor 1)
- DHFR (dihydrofolate reductase)
- HLA-C (major histocompatibility complex, class I, C)
- TPR (translocated promoter region, nuclear basket protein)
- TMF1 (TATA element modulatory factor 1)
- MAP3K9 (mitogen-activated protein kinase kinase kinase 9)
- MMAB (metabolism of cobalamin associated B)
- LMCD1 (LIM and cysteine rich domains 1)
- LIMCH1 (LIM and calponin homology domains 1)
- DENND5B (DENN domain containing 5B)
- RAI14 (retinoic acid induced 14)
- MEF2D (myocyte enhancer factor 2D)
- LTBP1 (latent transforming growth factor beta binding protein 1)
- PFKFB3 (6-phosphofructo-2-kinase/fructose-2,6-biphosphatase 3)
- ASAP1 (ArfGAP with SH3 domain, ankyrin repeat and PH domain 1)
- TXNIP (thioredoxin interacting protein)
- CREB3L2 (cAMP responsive element binding protein 3 like 2)
- TPT1 (tumor protein, translationally-controlled 1)
- NUMA1 (nuclear mitotic apparatus protein 1)

Decreased expression (100):
- NRG1 (neuregulin 1)
- VCL (vinculin)
- GAPDH (glyceraldehyde-3-phosphate dehydrogenase)
- HMGA2 (high mobility group AT-hook 2)
- FN1 (fibronectin 1)
- PTGS2 (prostaglandin-endoperoxide synthase 2)
- CYP1B1 (cytochrome P450 family 1 subfamily B member 1)
- VIM (vimentin)
- PTMA (prothymosin alpha)
- HSP90AA1 (heat shock protein 90 alpha family class A member 1)
- TMSB10 (thymosin beta 10)
- INTS6 (integrator complex subunit 6)
- AEBP2 (AE binding protein 2)
- ITGA2 (integrin subunit alpha 2)
- NTN4 (netrin 4)
- SYT1 (synaptotagmin 1)
- ZFP36L1 (ZFP36 like 1 zinc finger CCCH-type)
- TFPI (tissue factor pathway inhibitor)
- HSPA5 (heat shock protein family A (Hsp70) member 5)
- IFI27 (interferon alpha inducible protein 27)
- ASPH (aspartate beta-hydroxylase)
- POTEF (POTE ankyrin domain family member F)
- CXCL8 (C-X-C motif chemokine ligand 8)
- GNAS (GNAS complex locus)
- ABCA1 (ATP binding cassette subfamily A member 1)
- PDLIM5 (PDZ and LIM domain 5)
- NUCKS1 (nuclear casein kinase and cyclin dependent kinase substrate 1)
- HNRNPA2B1 (heterogeneous nuclear ribonucleoprotein A2/B1)
- DCBLD2 (discoidin, CUB and LCCL domain containing 2)
- CDH11 (cadherin 11)
- PKM (pyruvate kinase M1/2)
- EXT1 (exostosin glycosyltransferase 1)
- CANX (calnexin)
- ERO1A (endoplasmic reticulum oxidoreductase 1 alpha)
- MAP4K4 (mitogen-activated protein kinase kinase kinase kinase 4)
- PALLD (palladin, cytoskeletal associated protein)
- SOD2 (superoxide dismutase 2)
- ARID4B (AT-rich interaction domain 4B)
- IER3 (immediate early response 3)
- SCD (stearoyl-CoA desaturase)
- S100A6 (S100 calcium binding protein A6)
- NRIP1 (nuclear receptor interacting protein 1)
- ZNF217 (zinc finger protein 217)
- SPAG9 (sperm associated antigen 9)
- HIF1A (hypoxia inducible factor 1 subunit alpha)
- SOX4 (SRY-box transcription factor 4)
- RCOR1 (REST corepressor 1)
- KCNQ5 (potassium voltage-gated channel subfamily Q member 5)
- VMP1 (vacuole membrane protein 1)
- MBD5 (methyl-CpG binding domain protein 5)
- PRELID2 (PRELI domain containing 2)
- MAML2 (mastermind like transcriptional coactivator 2)
- NCOA7 (nuclear receptor coactivator 7)
- ACTN1 (actinin alpha 1)
- PPFIBP1 (PPFIB scaffold protein 1)
- HILPDA (hypoxia inducible lipid droplet associated)
- HNRNPH1 (heterogeneous nuclear ribonucleoprotein H1)
- ACTN4 (actinin alpha 4)
- DST (dystonin)
- TPI1 (triosephosphate isomerase 1)
- ANLN (anillin, actin binding protein)
- RBM39 (RNA binding motif protein 39)
- PUM2 (pumilio RNA binding family member 2)
- PTPRD (protein tyrosine phosphatase receptor type D)
- CLTC (clathrin heavy chain)
- SEPTIN7 (septin 7)
- S100A10 (S100 calcium binding protein A10)
- MACF1 (microtubule actin crosslinking factor 1)
- TSC22D1 (TSC22 domain family member 1)
- UBXN4 (UBX domain protein 4)
- HSP90AB1 (heat shock protein 90 alpha family class B member 1)
- RNF213 (ring finger protein 213)
- RPS24 (ribosomal protein S24)
- TUFT1 (tuftelin 1)
- IFI16 (interferon gamma inducible protein 16)
- SMC4 (structural maintenance of chromosomes 4)
- TBL1XR1 (TBL1X/Y related 1)
- SLC20A1 (solute carrier family 20 member 1)
- FAM20C (FAM20C golgi associated secretory pathway kinase)
- PCBP2 (poly(rC) binding protein 2)
- MYH9 (myosin heavy chain 9)
- UBASH3B (ubiquitin associated and SH3 domain containing B)
- SERPINE2 (serpin family E member 2)
- GLIS3 (GLIS family zinc finger 3)
- RAB31 (RAB31, member RAS oncogene family)
- B4GALT5 (beta-1,4-galactosyltransferase 5)
- MARCKS (myristoylated alanine rich protein kinase C substrate)
- SEMA3A (semaphorin 3A)
- NAP1L1 (nucleosome assembly protein 1 like 1)
- CENPF (centromere protein F)
- NHS (NHS actin remodeling regulator)
- MKI67 (marker of proliferation Ki-67)
- GNB1 (G protein subunit beta 1)
- MYOF (myoferlin)
- HMGA1 (high mobility group AT-hook 1)
- NAV1 (neuron navigator 1)
- WDR1 (WD repeat domain 1)
- RBPJ (recombination signal binding protein for immunoglobulin kappa J region)
- HUWE1 (HECT, UBA and WWE domain containing E3 ubiquitin protein ligase 1)
- ZC3HAV1 (zinc finger CCCH-type containing, antiviral 1)
